BRD-K42918627_GSK-2126458_A375_24_h_0.04_um
Homo sapiens, Harmonizome dataset LINCS L1000 CMAP Signatures of Differentially Expressed Genes for Small Molecules

Set type: small molecule perturbation
Association: gene-small molecule associations by differential expression of gene following small molecule perturbation
Measurement: gene expression by L1000 assay

Increased expression (88):
RPL28, IRS2, ABLIM1, RPL22, IGBP1, AHNAK2, LGR5, ALDH6A1, TRIM2, COQ8A, RPL31, SLC19A2, POLR1D, CDKN1B, MVP, PLCB4, IGHM, OPTN, LXN, CEMIP, NELL2, BTF3, MTMR11, RPL36, MAN1C1,
LETMD1, DAB2, RPS6KA2, TMEM63A, CAMLG, SLC35E2B, EIF3G, TAF1D, CRISP3, MAFF, TPP1, LOC100272216, ERBB3, COL8A2, SLC25A6, VAT1, PIGP, IMPDH2, GAB2, TSC22D1, GREM1, NOP53, AHR, YBX3, SNHG32,
NPDC1, WDR45, STX1A, RSRP1, 1060P11.3, PABPC4, ORAI3, GBP2, MXI1, FXR1, QARS, DST, SPATA20, NR4A2, PLS3, OGT, HLA-DPA1, FOLR1, DIP2C, ABCC3, SQSTM1, LGALS3, CCNB1IP1, HBP1, EIF3F,
COMP, MET, CAPN3, NT5E, SERINC3, SERPINB1, NEAT1, PDE4DIP, ANXA4, DALRD3, MAF, CD55, THBD

Decreased expression (109):
AK4, ALDOC, ANP32E, ASF1B, ASPM, ATAD2, AURKA, AURKB, BIRC5, BUB1, BUB1B, CASP2, CCNA2, CCND3, CCNE2, CCNF, CDC20, CDC25A, CDC45, CDC6, CDK1, CDKN3, CENPA, CENPU, CEP55,
CSTA, DBF4, DBI, DLGAP5, DTL, EIF4E, EIF5A, FEN1, FOXM1, GINS1, GINS2, GINS4, GMNN, GTSE1, H2AX, H2AZ1, H4C3, HMGB1, HMGB2, HSPA1A, IGFBP2, ITGAE, KIF11, KIF14, KIF15,
KIF18B, KIF20A, KPNA2, KRT5, LIG1, LMNB1, LMNB2, MAD2L1, MCM10, MCM4, MKI67, MT1X, NCAPG, NCAPG2, NCAPH, NEIL3, NEK2, NRGN, NUSAP1, OIP5, PBK, PDHX, PIP, PSME2, PSRC1,
RAD51AP1, RAD51C, RBM38, RFC3, RFC5, RGS2, RRM2, S100A9, SDF2L1, SELENOT, SEPHS1, SESN1, SHCBP1, SKP2, SMC2, SNRNP25, SPC25, SRGN, SRSF3, SRSF7, STMN1, SUB1, SUV39H1, TF, TIMELESS,
TK1, TMPO, TOP2A, TPX2, TRIP13, TUBG1, UBE2S, VRK1, ZWINT
